BRD-K72414522_AZD-5438_MCF7_24_h_1.11_um
Homo sapiens, Harmonizome dataset LINCS L1000 CMAP Signatures of Differentially Expressed Genes for Small Molecules

Set type: small molecule perturbation
Association: gene-small molecule associations by differential expression of gene following small molecule perturbation
Measurement: gene expression by L1000 assay

Increased expression (70):
- GLS (glutaminase)
- AREG (amphiregulin)
- KRT18 (keratin 18)
- PAN2 (poly(A) specific ribonuclease subunit PAN2)
- CCL20 (C-C motif chemokine ligand 20)
- MMP7 (matrix metallopeptidase 7)
- LAMC2 (laminin subunit gamma 2)
- CLEC3B (C-type lectin domain family 3 member B)
- TAP1 (transporter 1, ATP binding cassette subfamily B member)
- KCNQ1 (potassium voltage-gated channel subfamily Q member 1)
- REG1A (regenerating family member 1 alpha)
- PGM1 (phosphoglucomutase 1)
- PLAAT3 (phospholipase A and acyltransferase 3)
- SDC4 (syndecan 4)
- VEGFA (vascular endothelial growth factor A)
- MAP1B (microtubule associated protein 1B)
- GOLGA8B (golgin A8 family member B)
- MFAP5 (microfibril associated protein 5)
- TAF1D (TATA-box binding protein associated factor, RNA polymerase I subunit D)
- ANXA4 (annexin A4)
- BHLHE41 (basic helix-loop-helix family member e41)
- ASPH (aspartate beta-hydroxylase)
- ACKR3 (atypical chemokine receptor 3)
- TCFL5 (transcription factor like 5)
- PECAM1 (platelet and endothelial cell adhesion molecule 1)
- BECN1 (beclin 1)
- CDH3 (cadherin 3)
- TNFAIP2 (TNF alpha induced protein 2)
- SPINK2 (serine peptidase inhibitor Kazal type 2)
- SERPINB1 (serpin family B member 1)
- TMEM45A (transmembrane protein 45A)
- LIMCH1 (LIM and calponin homology domains 1)
- SPATA20 (spermatogenesis associated 20)
- HLA-DQB1 (major histocompatibility complex, class II, DQ beta 1)
- CTSE (cathepsin E)
- GALNT7 (polypeptide N-acetylgalactosaminyltransferase 7)
- 1060P11.3
- SERPINB6 (serpin family B member 6)
- TGFA (transforming growth factor alpha)
- ESR2 (estrogen receptor 2)
- PRNP (prion protein (Kanno blood group))
- RNF128 (ring finger protein 128)
- KRT6B (keratin 6B)
- IFI27 (interferon alpha inducible protein 27)
- GRB10 (growth factor receptor bound protein 10)
- OBSL1 (obscurin like cytoskeletal adaptor 1)
- DDIT4 (DNA damage inducible transcript 4)
- LPIN1 (lipin 1)
- RCN1 (reticulocalbin 1)
- GFUS (GDP-L-fucose synthase)
- VDR (vitamin D receptor)
- GOLGA8A (golgin A8 family member A)
- UTP14A (UTP14A small subunit processome component)
- ADAMTS1 (ADAM metallopeptidase with thrombospondin type 1 motif 1)
- QPCT (glutaminyl-peptide cyclotransferase)
- LGALS4 (galectin 4)
- GPC3 (glypican 3)
- FHL2 (four and a half LIM domains 2)
- FAR2 (fatty acyl-CoA reductase 2)
- DACH1 (dachshund family transcription factor 1)
- DPYSL3 (dihydropyrimidinase like 3)
- CFB (complement factor B)
- SEL1L3 (SEL1L family member 3)
- PHLDA2 (pleckstrin homology like domain family A member 2)
- PDZK1IP1 (PDZK1 interacting protein 1)
- HMOX1 (heme oxygenase 1)
- IL32 (interleukin 32)
- TM4SF1 (transmembrane 4 L six family member 1)
- WASF3 (WASP family member 3)
- CD52 (CD52 molecule)

Decreased expression (73):
- CCNB2 (cyclin B2)
- NEK2 (NIMA related kinase 2)
- TRMT5 (tRNA methyltransferase 5)
- DMD (dystrophin)
- TTK (TTK protein kinase)
- BIRC5 (baculoviral IAP repeat containing 5)
- SPARCL1 (SPARC like 1)
- SPAG5 (sperm associated antigen 5)
- NUSAP1 (nucleolar and spindle associated protein 1)
- DLGAP5 (DLG associated protein 5)
- CXCL12 (C-X-C motif chemokine ligand 12)
- BRIP1 (BRCA1 interacting DNA helicase 1)
- AURKA (aurora kinase A)
- STAT3 (signal transducer and activator of transcription 3)
- THAP11 (THAP domain containing 11)
- STMN1 (stathmin 1)
- EPB41L2 (erythrocyte membrane protein band 4.1 like 2)
- C14orf132 (chromosome 14 open reading frame 132)
- HOXB2 (homeobox B2)
- LRRC17 (leucine rich repeat containing 17)
- FLRT2 (fibronectin leucine rich transmembrane protein 2)
- ANP32E (acidic nuclear phosphoprotein 32 family member E)
- KIF4A (kinesin family member 4A)
- DLC1 (DLC1 Rho GTPase activating protein)
- SORL1 (sortilin related receptor 1)
- MKI67 (marker of proliferation Ki-67)
- LOXL1 (lysyl oxidase like 1)
- ADI1 (acireductone dioxygenase 1)
- SLC37A4 (solute carrier family 37 member 4)
- SCGB2A1 (secretoglobin family 2A member 1)
- RDX (radixin)
- IL13RA2 (interleukin 13 receptor subunit alpha 2)
- ASPM (assembly factor for spindle microtubules)
- NDC80 (NDC80 kinetochore complex component)
- DCN (decorin)
- YKT6 (YKT6 vesicular SNARE protein)
- PTGDS (prostaglandin D2 synthase)
- SMC4 (structural maintenance of chromosomes 4)
- PLK1 (polo like kinase 1)
- HMMR (hyaluronan mediated motility receptor)
- NR2F6 (nuclear receptor subfamily 2 group F member 6)
- SPC25 (SPC25 component of NDC80 kinetochore complex)
- EIF5A (eukaryotic translation initiation factor 5A)
- CCNA2 (cyclin A2)
- KIF14 (kinesin family member 14)
- CCNF (cyclin F)
- SLC26A2 (solute carrier family 26 member 2)
- MME (membrane metalloendopeptidase)
- ATF5 (activating transcription factor 5)
- CD14 (CD14 molecule)
- POLE2 (DNA polymerase epsilon 2, accessory subunit)
- PKIA (cAMP-dependent protein kinase inhibitor alpha)
- CENPE (centromere protein E)
- OIP5 (Opa interacting protein 5)
- CDCA3 (cell division cycle associated 3)
- MMP9 (matrix metallopeptidase 9)
- C6orf62 (chromosome 6 open reading frame 62)
- GTSE1 (G2 and S-phase expressed 1)
- LRIG1 (leucine rich repeats and immunoglobulin like domains 1)
- CLDN3 (claudin 3)
- CAPN1 (calpain 1)
- SPP1 (secreted phosphoprotein 1)
- CENPF (centromere protein F)
- SERPINE1 (serpin family E member 1)
- TFPI2 (tissue factor pathway inhibitor 2)
- BCHE (butyrylcholinesterase)
- H2AX (H2A.X variant histone)
- PRUNE1 (prune exopolyphosphatase 1)
- GPNMB (glycoprotein nmb)
- KIF20A (kinesin family member 20A)
- GABPB1 (GA binding protein transcription factor subunit beta 1)
- PSIP1 (PC4 and SRSF1 interacting protein 1)
- TOP2A (DNA topoisomerase II alpha)
